# CRCGN013_HEPG2_24H:H17

Organism: Homo sapiens
Source: Harmonizome dataset Carcinogenome Chemical Perturbation Carcinogenicity Signatures
Set type: small molecule perturbation
Association: gene-small molecule perturbation associations by differential expression of gene following small molecule perturbation
Measurement: gene expression by L1000 assay

nifedipine 2.5 um perturbation at 24 h in HEPG2 (Carcinogenome)

Increased expression (22):
- CARMIL1 (capping protein regulator and myosin 1 linker 1)
- DYRK3 (dual specificity tyrosine phosphorylation regulated kinase 3)
- CHN1 (chimerin 1)
- RPP38 (ribonuclease P/MRP subunit p38)
- LCN2 (lipocalin 2)
- UBQLN2 (ubiquilin 2)
- CBR1 (carbonyl reductase 1)
- BZW2 (basic leucine zipper and W2 domains 2)
- SMARCD2 (SWI/SNF related BAF chromatin remodeling complex subunit D2)
- DYNLT3 (dynein light chain Tctex-type 3)
- NOTCH1 (notch receptor 1)
- GNAI1 (G protein subunit alpha i1)
- STIMATE (STIM activating enhancer)
- NUDT9 (nudix hydrolase 9)
- ADAT1 (adenosine deaminase tRNA specific 1)
- EPHA3 (EPH receptor A3)
- MRPS16 (mitochondrial ribosomal protein S16)
- SH3D19 (SH3 domain containing 19)
- RRAGA (Ras related GTP binding A)
- SOCS2 (suppressor of cytokine signaling 2)
- PIH1D1 (PIH1 domain containing 1)
- AGL (amylo-alpha-1,6-glucosidase and 4-alpha-glucanotransferase)

Decreased expression (18):
LDHD CNDP2 HMG20B PKIG DERA RAI14 DCK TENT4A ITGB1BP1 TXNDC9 TLR4 MTA1 SESN1 DHRS7 TMEM109 PCNA CCNB2 DRD4
